CRCGN012_HEPG2_24H:A09
Homo sapiens, Harmonizome dataset Carcinogenome Chemical Perturbation Carcinogenicity Signatures

dl-menthol 10.25 um perturbation at 24 h in HEPG2 (Carcinogenome)

Set type: small molecule perturbation
Association: gene-small molecule perturbation associations by differential expression of gene following small molecule perturbation
Measurement: gene expression by L1000 assay

Increased expression (26):
- CIAO3 (cytosolic iron-sulfur assembly component 3)
- CSK (C-terminal Src kinase)
- TIAM1 (TIAM Rac1 associated GEF 1)
- NUDT9 (nudix hydrolase 9)
- MAMLD1 (mastermind like domain containing 1)
- NFATC4 (nuclear factor of activated T cells 4)
- MYLK (myosin light chain kinase)
- INPP4B (inositol polyphosphate-4-phosphatase type II B)
- UBQLN2 (ubiquilin 2)
- HOXA10 (homeobox A10)
- BZW2 (basic leucine zipper and W2 domains 2)
- ABCC5 (ATP binding cassette subfamily C member 5)
- STK10 (serine/threonine kinase 10)
- PPARG (peroxisome proliferator activated receptor gamma)
- ANO1 (anoctamin 1)
- SQOR (sulfide quinone oxidoreductase)
- CCNF (cyclin F)
- CHMP6 (charged multivesicular body protein 6)
- CYCS (cytochrome c, somatic)
- ADRB2 (adrenoceptor beta 2)
- CEBPZ (CCAAT enhancer binding protein zeta)
- KCNK1 (potassium two pore domain channel subfamily K member 1)
- EZH2 (enhancer of zeste 2 polycomb repressive complex 2 subunit)
- TIRAP (TIR domain containing adaptor protein)
- KIF14 (kinesin family member 14)
- NOSIP (nitric oxide synthase interacting protein)

Decreased expression (17):
- ST6GALNAC2 (ST6 N-acetylgalactosaminide alpha-2,6-sialyltransferase 2)
- LDHD (lactate dehydrogenase D)
- SLC7A5 (solute carrier family 7 member 5)
- VAT1 (vesicle amine transport 1)
- CCNB2 (cyclin B2)
- PRPF4 (pre-mRNA splicing tri-snRNP complex factor PRPF4)
- NUP93 (nucleoporin 93)
- MAP7 (microtubule associated protein 7)
- PKIG (cAMP-dependent protein kinase inhibitor gamma)
- FHL2 (four and a half LIM domains 2)
- HAT1 (histone acetyltransferase 1)
- DNM1L (dynamin 1L)
- FDFT1 (farnesyl-diphosphate farnesyltransferase 1)
- MACF1 (microtubule actin crosslinking factor 1)
- YME1L1 (YME1 like 1 ATPase)
- CCDC86 (coiled-coil domain containing 86)
- GNA11 (G protein subunit alpha 11)
